Organism: Homo sapiens
Source: CM4AI KOLF21J CRISPRi Gene Perturbation Atlas, Harmonizome

Up-regulated genes (248):
LAPTM5 OXER1 GPR83 STYK1 APBA1 EHF DYNC1H1 BCL2L10 MDFIC2 PCDHB6 CARD6 ARSL ADCY4 GNGT2 PIK3R4 LRRC74A SMIM35 IZUMO1 CYP3A43 HMG20A PLP1 LYNX1 SULT1A4 MAEL TGM1
RANBP17 TMEM235 ABCD2 KLK1 FGD2 CLEC5A WNT4 ITGB8 MGAT4D ALAS2 MZT1 LIMA1 ZGPAT GPR68 DLK1 PIK3R6 CH25H OTOF ADCK1 LPO FAM171B SAXO5 CCR3 DNTT C17orf114
MANF ILRUN CRISP1 PERP PGBDF RNF133 GSTM5 LDHC GPR78 NUDT1 MRC1 FAM167A C22orf31 TRIM55 GLYCTK SOFU1 PNMA6F ADAM21 CELA3B NBPF12 KISS1 SCRG1 OR5P3 URAD OR14A16
TMEM40 GTF3C2 CSTL1 ZNF850 GPX6 GRXCR1 HTR4 PRB4 CT55 MMP10 NMBR HNF1A ATP5F1C DNAJC22 DBNDD1 PSEN2 GPRASP3 GALNT8 ACOT4 FAP DEPP1 CXCL13 H2BK1 LRRC15 MORN5
FBXO22 ADAP1 AMDHD1 GCKR SYT15B CD53 CHRND H2AC1 NLRP7 UBA7 ACTG1 IL19 ERN2 TRIM74 NPPA SMIM36 B3GNT6 GALR3 HNF1B CMPK2 FGF7 MSX2 NBPF8 CFB CHRNA1
SEMA4F FAM216B LRRC43 ZNF133 PDF SLX1A TRAPPC3 TF POU2AF3 SET APLN C20orf204 FHL5 CCL25 GINM1 GUCY1A1 NEUROG3 CIMAP1D CHRD C11orf87 YBX1 SRGN GDF9 PRR18 TARDBP
BCLAF1 HAO2 RBM43 DNAH8 PKD2L1 SPHK1 MYH7B GPT TUBA1C DNAI2 WDR64 YIF1B SLC28A3 CCDC9B COX8C ZNF12 VWA3A ASB4 MRPL43 SH3TC2 ZBTB16 TPTE2 GDPD4 OVCH1 SNRPA
KCNV1 CYP2A6 PECAM1 MUC16 CA14 H3C14 SPMIP10 FAM50B ANO6 SCIN MYF5 ENAH MPP4 LY6L PLGLB2 ELOVL3 OC90 INSM1 CTXN2 SLC16A8 RORC PRAP1 RGCC LMOD3 CEMP1
ANGPT4 PSG8 P2RX3 TCL1B CASP3 CXorf49C CTXND1 NACA2 TSLP CD6 CA5A RNF38 FAM187B UFSP1 H3-5 MAP3K19 SAP30BP SLC11A1 MS4A4A CATSPERH BATF NES ZACN SLC22A13 DPF2
SPAG1 ZNF560 NBPF19 SGCA GLYATL1B PPP1R14D TRIM77 HAPLN2 ROPN1 MT1A GNMT SCN2B CCR6 PAX7 CRNKL1 VEGFD KCNK15 TPBGL GBP4 FOXC2 RNF151 SPMIP9 NXPE2

Silenced gene: RNF135
